Organism: Homo sapiens
Source: Harmonizome dataset Tahoe Therapeutics Tahoe 100M Perturbation Atlas
Set type: drug perturbation
Association: gene-drug perturbation associations by differential expression of gene following drug perturbation
Measurement: gene expression by RNA-seq

Increased expression (100):
GATA3, HSP90AA1, TNRC6B, TOP2A, DDX1, WAC, SSBP2, GLG1, KDM4C, ENAH, FOXO3, ADGRB3, TIMP2, ATP2B4, RPL35A, ACSL3, EIF3A, FKBP1A, SIK3, MBNL1, AKT3, SEC24B, MEF2A, ZNF148, NFIB,
JMJD1C, RAB3GAP2, TMEM259, RPS23, IGF2, QKI, PPP2R2A, CNOT1, CHD1, TGOLN2, ATXN2, GSK3B, REV3L, EZR, FAM193A, TMED10, HACE1, RBM20, HNRNPA1, KDM5A, UBR5, STAT3, TAPBP, PHKB, RNF145,
RUNX1, PKM, MYCN, RHOA, ASPM, CHN1, GNG2, TFG, IBTK, CACNA2D1, CEP170, ADAM10, PBRM1, ARHGAP10, ZNF292, RBM27, CREB3L2, GAPDH, MLLT10, RAD51B, RPL3, DHX9, SLC2A1, KMT2E, FUBP1,
ATRX, BIRC6, CXXC5, SMARCC1, UBR3, SOX11, PHF14, CD46, CDK8, RPS15, PCDH9, ATP5MG, NBAS, ZMYM2, ZRANB2, EIF4E, PFN1, TP53BP1, USP8, CDPF1, SFPQ, MINDY2, TRA2A, GLI3, FBXO28

Decreased expression (100):
AKAP12, FMN1, NRG1, PTMA, FAM13A, NALF1, RPL34, SOS1, FTL, TRIO, NDRG1, RPLP1, TRIB2, CDH10, RPL23, HSP90B1, COL3A1, SEPTIN2, HSPA5, FTH1, VCL, ACTG1, RPL26, SYT1, TAF1D,
EXT1, VIM, LRFN5, LMAN1, SEPTIN9, LMNA, TMSB10, CD55, ASH1L, COL1A1, SDK1, MAML2, RACK1, FNDC3B, MSI2, PTPRK, NCAM2, SLC25A37, NUFIP2, RPS27A, CANX, NPM1, UNC5C, PCBP3, PSD3,
PTPRD, STC1, GULP1, B3GALT1, H3-3B, LPIN1, SCD, TPST1, NCOR1, RBMS3, TCERG1, LDHA, USP9X, SQSTM1, LOC112694756, ERRFI1, TENT5A, CFDP1, RPL5, SP100, ENO1, HNRNPU, RPL9, PDE3A, GPC5,
MBNL2, LIMS1, ZBTB20, ANKS1A, FRMD4A, NPEPPS, TPM4, RPS24, FN1, RPL11, TCF12, KPNB1, RAP1B, HSD17B12, ASPH, SMYD3, PHF3, RPS8, CRH, NPAS2, TFPI, IGF1R, TNFRSF19, AGAP1, BLTP3B

Set: Bisoprolol (hemifumarate)_CHP-212
Bisoprolol (hemifumarate) perturbation in CHP-212 cell line (Tahoe Therapeutics)
